Organism: Homo sapiens
Source: Enrichr library RummaGEO DrugPerturbations 2025
Set type: genes differentially expressed after treatment with a drug or compound
Resource: https://rummageo.com/

Up-regulated or higher (1391):
PCGF3, TRPV1, ALPK3, DENND2D, SPTAN1, MAPKAPK5, FOXP2, TSPYL2, MAP2K6, HIC2, CCDC89, KCNAB2, E2F3, CLIC2, ZMYM2, LIMK2, ACKR3, RBM47, SKIDA1, TNFSF14, TG, COL14A1, HOXA1, PSD4, ZNF226,
GALNT3, C6orf163, FLRT2, GDF5, GPRC5D, GPR179, C11orf21, ZNF791, FAM78B, TNFSF4, VCPIP1, CD226, CBX8, CCM2, TLL1, KIF3B, CCDC146, KRTAP7-1, KANTR, PTGS1, TLN1, NFIX, ZNF284, NAPEPLD, DNAJC12,
ANPEP, YIPF1, MFAP3L, EMSY, BLOC1S6, SLC1A3, MAPKBP1, FAT2, ANKRD13C, C2orf69, GPR137B, ANGPT4, RNF180, LZTFL1, BCL9, DUSP9, TMEM229B, VASH1, ACVR1C, PRKN, ARSF, GPR39, CDK19, TACR2, PGAP1,
ZC3HAV1, CD47, CREBRF, VDR, MBD5, TMEM245, DIO2, ATP7B, RNF4, TRIM21, BTBD7, CD163L1, CD86, CCL2, SOCS3, SVIL, TP53I11, STX12, ZNF618, DNAJB4, C1QTNF3, MGP, NRP2, TAOK1, SAT2,
ADM, ARHGAP31, FGF10, B2M, MRTFB, ATXN7L3B, CHPF2, MAP3K1, SPTY2D1, EOGT, SLC25A24, GBP1, TRAPPC12, HECTD2, DCAF4L1, ZNF814, GAL3ST3, XKR3, PANX1, KAT2B, UBA7, CHRDL1, IFI6, STK38, MEIOB,
MAP3K12, CAB39L, VPS11, PPFIA2, RAB29, TTLL11, FAM120B, TPCN1, GPR107, PCBP3, SNX16, ITGA2B, GABRR2, ATP7A, CSNK1G1, COQ10B, RALA, MYLK, FAM53B, SRD5A1, QSER1, LDB3, RHOQ, ISY1-RAB43, ASH1L,
SLC35E2B, ZBTB18, DCBLD2, RABL6, EDEM1, FOXD4L1, AHCYL2, ZHX1, GABPB2, NTS, ALOX12B, DMRTC2, PDE4A, TBC1D4, ZBTB6, SFXN5, PDE7A, PBX2, CLCN6, TMEM87B, FAM180A, BACE2, CNNM2, STXBP4, ODF2L,
IL31RA, COX7C, ARHGAP12, RUFY2, AGO4, ZFHX3, EPC2, ZNF852, UBL3, FBXL7, STXBP5, LOX, CADPS2, MAPK10, MAPRE3, CBX7, TTC9B, H4C15, MAST4, GRM1, CCNYL1, ZCRB1, ALDH1A3, TM9SF2, MED28,
PPP6R2, KDR, LIMK1, MOSMO, ARRB1, PARP9, RPRD2, BMP2K, KCNS3, KRT15, JMJD6, SFXN1, ZC3H12C, CHIC1, RHOU, ENO4, PLEKHS1, SLC38A9, PPP2R1B, PIGM, CACUL1, GCC2, TRAK1, NIPAL2, EIF2AK4,
ACTR10, FYCO1, PMEPA1, CDKL5, ITPR2, FBXL17, MAP3K9, NRG2, ZNF302, TMEM63C, GALNT18, RC3H1, RNF169, BMPR2, FRYL, PKDCC, ROM1, SMIM14, DENND2B, NMNAT2, NOL4L, POM121C, TNIK, ABHD2, FAM217B,
CILK1, ITPR1, SLTM, EXOC6B, HECW2, CXCL12, ADAMTS9, HMGA2, CD53, BCL2, RNF44, PGM2L1, ZIM3, MMP10, TNFRSF10D, GPR183, FGFR3, GCSAM, CFAP43, SPACDR, ASIC3, KLHL15, MTCL2, ADAMDEC1, NOVA2,
SRPK2, SNTB2, ZNF704, MRC2, TAF5L, ZC3H11A, CEP350, KRT73, MFSD1, EVC, AREL1, HS6ST3, CA12, ZNF251, SAP30L, BLCAP, GPRASP1, ROBO1, NCOA2, TSPAN12, KCNE4, WWP1, PLXNC1, PROC, SYNPO,
ZNF652, APPBP2, TAB3, TMED7-TICAM2, ADAMTS20, VPS54, KIR2DL4, PGLYRP2, TMEM221, PCTP, CEP19, SGK3, IFT70A, ZNF175, ZNF483, SYNGAP1, TBC1D14, CD300C, TCF7L2, SWT1, LMLN, NFATC2, AQP3, ZNF644, PDHX,
CPOX, C14orf132, RDH10, ABLIM1, ZNF510, PLAGL1, GUCY1A1, SMAD5, CD82, C22orf23, HLA-DPA1, FBXO41, MFAP3, EPB41L4B, ATG14, NOX1, TUBA3D, FRY, SLC2A13, GLUL, QRICH2, PCGF5, PYDC1, TMED8, UQCC1,
CCDC90B, USP33, CCN3, UBE3B, SLCO2A1, CD93, SHISA7, GRIK5, CLDN24, SFXN3, MYO1E, SEC14L2, TF, POM121, STON2, MINAR1, IMPDH1, ABHD5, EPHA4, TULP3, CCDC88C, PARP14, FNIP2, SLC38A7, SLC17A8,
PSD3, LRRC71, C1orf198, ZNF790, SAA2, NR2E1, SLCO5A1, BLTP1, BMERB1, H2BC15, ACOT12, NEXN, SETD3, MOSPD2, KCTD21, ZNF518B, IFTAP, TBC1D16, MIER3, LAMA2, ZNF275, KCNQ1, CRMP1, EFCAB14, TMBIM6,
TMEM158, EFR3A, ACD, AFG1L, STS, TMIGD3, RIC1, RASSF4, PDPK1, XKR6, PRKD2, MXRA8, CD44, NEFM, DDX60L, ELOA, AGO2, DUSP10, CTXND1, MYLIP, ZBTB32, RFK, CPSF1, SOCS1, MEIS2,
ZNF197, CDC40, DAAM1, PEX11B, INMT, C17orf107, BCL2L11, STRADB, COL6A1, PCDH7, ADAMTS15, GIMAP2, ZBTB40, SLC25A30, TCEAL9, KRABD5, VWA3A, KIF26B, DERL3, CYP26B1, ATXN1L, PTAR1, ZNF253, KCNIP3, TPM1,
DPEP1, IL17RA, WDFY4, CHRM1, EPHB6, ETV3, HINFP, IL1R1, RAD54L2, CARNMT1, CNOT12, PLEKHO2, GNPTG, AFF1, SLC9A7, PREPL, GBA2, ADCY9, TMEM74, JPH2, PURB, PRICKLE2, FRMD4A, NECAP2, ZNF701,
DACT3, RAVER2, MGAT5, ABCA5, TSHZ1, CAPN3, CMTM3, SHROOM2, GASK1B, GNAQ, SSTR2, ZFP57, SCN11A, GABRA6, PEDS1, TENT5C, NCOA1, NR6A1, ATP12A, CBFA2T3, CCDC186, SLC33A1, CMIP, HECTD4, CFH,
CYB5R4, MED15, CDH10, ZBTB39, FLRT3, UBE3C, POSTN, ALDH1B1, CLYBL, GXYLT2, TEKT5, PHLDB1, PRRG1, ASXL2, LCORL, CCDC117, ZFYVE26, INAFM2, ZNFX1, RIMKLB, CNTN5, GPR37, CROT, AP3B1, CATSPERE,
TNN, ITIH3, ZNF654, STAU2, TRNP1, DMXL2, UBFD1, NAB1, TENM3, MYO1D, HSFX4, KIF1C, PHACTR2, LRRC37A3, ATG9B, PLEKHA6, ZNF214, FAR2, PTGIR, DOC2A, TMEM131L, VIPR1, FZD9, MAP3K2, ATP6V1D,
ZNF286A, FAT4, ACADM, SMTN, ENKUR, RGS3, MUC20, PAPPA, ARHGEF33, DOK6, DYRK2, ARPC3, NKAIN2, MAMDC2, PPARGC1A, CEP250, NUAK1, ANKIB1, RANBP10, JCAD, SCG5, NRBP2, SNAI2, USP2, PPME1,
SLC31A2, PRKCE, RAB30, IMPG2, KLF3, ZBTB34, PRKAB2, BBOX1, SESN3, CELF3, SLC35G1, IFT54, GPR157, AGAP1, KCNB1, REELD1, CLCN5, PTPRS, NEB, MLXIP, KLHDC10, ELAVL2, IFNAR1, FAM199X, ZNF827,
DIDO1, GABRA3, CCDC179, PUDP, AAK1, KDM5B, CSMD2, RREB1, CLN8, ARHGEF40, IL18RAP, CABLES1, KLHL42, ZNF808, RAB3A, SLC9A9, WDR19, NEK10, ADAMTS1, KAZN, FZD6, PFKFB3, SPANXN2, CARD8, HTR2C,
ZNF117, MAMLD1, LYPLA2, DOCK4, SNAP25, MTRF1L, CRK, SLC3A1, ANKRD33B, PTGFR, ASAH1, EDNRA, ZNF3, MAP3K3, AQP9, ATP6V1G1, AGBL2, MAP3K8, CNKSR3, DTNA, DNAH12, MYRFL, ADGRF5, ZCCHC14, IGF2R,
LSP1, ADA, DDHD1, NETO2, LYPD3, PABIR1, DYRK3, ZFPM2, SLC25A44, ZNF106, ITGA11, DGKH, WASL, IKBKE, STIM2, ELFN2, TIAM2, NAGPA, PAIP2B, DDO, NTRK3, ARL4C, RGS12, SUCO, IGF1R,
FASN, HIVEP3, TMOD2, ITGAV, CMPK1, CLDN12, HAS3, PSME1, DEPTOR, PLEKHO1, SRC, CHAMP1, ATP6V1C1, TPSB2, SPINK5, CLEC1B, DNAAF9, LMO3, ABCA9, ZNF268, LATS2, APLN, ERICH3, CDON, ARMCX5-GPRASP2,
KATNIP, HS3ST3B1, ABCC5, TNRC6B, KCTD2, GXYLT1, ZNF792, DNAJC27, PIP5K1C, TRIM23, IFITM10, CAVIN2, CLK4, SYT2, CABLES2, ANKS1A, FCHO2, ATP13A3, WASHC2A, PLCB3, TNNC1, SNN, C16orf89, IRAG1, CLDN6,
TSHZ2, IQCE, DNASE1, FBN1, TTC3, RAPGEF1, WLS, CNTNAP2, XKR4, CCDC73, RFLNB, DCHS2, CRYBG3, IDH3G, KMT2A, GASK1A, NUDT4, FMNL3, SPRING1, TRPM3, PIK3R2, GARIN1B, MRO, EPHA1, MAML1,
ZBTB7A, ST3GAL1, CPAMD8, SEMA4D, CMYA5, ZNF225, SLC38A1, PLEKHA8, WDR37, EDN1, ATP8B1, ARHGAP42, POLN, IFIH1, DDX6, OGDHL, SECISBP2L, ZNF420, TRPC1, MINDY4, CXCL10, HCCS, EDNRB, C5, PBX1,
GNG11, ZFYVE16, CTSA, ZNF221, SOD2, ZNF780A, ATP10D, FN1, BMF, SAMD4A, KIAA0319L, HSPA12A, CFHR4, ART3, CCNJL, TTC39C, CFAP54, FAM222B, HEPH, DPP8, GOLGA8S, MFGE8, ZBED4, POU3F3, IPMK,
RGS17, SNX25, FAM3C, SHISAL1, AUH, CD34, FOXK1, KIF3A, CLCA2, PISD, CHD7, PHC3, DGLUCY, CUX1, KCTD7, RAP2A, SCYL3, PGRMC2, C2orf66, LGR4, WSCD1, RDH13, UBN2, TTC6, ACTR8,
ZNF318, SOCS4, LIFR, SIRT4, MKRN3, C6orf120, PAFAH2, TNRC6A, CCDC136, ZNF793, TMED5, ADRA1B, NOVA1, MLLT6, SLC44A5, ZNF480, TRABD2B, RALGAPA2, CYGB, FBXO9, NPAS2, MTFR1L, GMFG, USP46, COA5,
POLR2A, OAS1, PHTF1, ZNF91, ABCA12, STK38L, HDAC5, FAM227A, IL6R, TMEM232, MTOR, TGM2, MAP3K14, VPS33A, ANO6, ARID4A, NIPA1, ATOSA, ZNF189, SIPA1L3, IPPK, PMP22, SCARF1, RNF157, DDX60,
GMNC, SLC1A1, COPA, ATP11C, C2CD2, CYBRD1, TLCD2, UGT2B11, MYL9, SERTAD4, KLF13, LRP1B, LRRC8A, GHR, ITGB8, UHMK1, PBLD, SRGAP2, HERC6, NT5E, GAB3, NIN, EDN2, PCDH18, CFAP144,
FAM120C, FAM117A, INPP5A, ADCY5, MYO9B, CCDC175, ARHGEF7, TGFBR3, ADAM32, KDM3A, DMPK, KHNYN, CXXC5, PLCD3, STK35, RIGI, CD109, MYOZ2, EPX, BMP1, NAPG, CRY2, LONRF1, FMN1, ARPC1A,
FCHSD2, RETREG1, TUSC2, FCAR, CEP162, POLR3A, RXFP1, CFAP70, SLC23A1, EMILIN3, REPS2, GRK3, ZNF461, TNFSF13B, PLCB1, UBE2W, GCNT2, ESRRB, NFE2L3, SYNJ2BP, GDF6, H2AC6, PLAGL2, SLFN12, RAB40B,
ZNF776, JAM3, PEX11A, NPTX1, PRTG, PPARA, ADAM19, NUDT4B, C5orf15, PBOV1, SUPT5H, CALD1, TRIM56, GRAMD2B, PKNOX2, TSPAN18, GIMAP6, SHOX2, PWWP2A, DDC, NPRL3, CHD9, RERE, COMMD9, ALDH1L1,
SFMBT1, NRG4, TUT7, GATB, SH3TC2, POTEM, RNF38, TRAPPC2L, TMEM38A, REV3L, POU4F3, FNIP1, OR7A5, SAMHD1, PRKAR2A, EEIG1, CHRM3, HBP1, CRACD, PCDHA4, ELMOD2, SETMAR, VDAC2, CERCAM, FAM168A,
ABCC2, PLEKHA7, MTSS1, SNX13, H2BC12, EXOC7, CSRNP3, CYP7B1, HDX, DPY19L2, SPOCK2, CCDC9B, ADGRF4, AGO3, ATXN1, YOD1, IL1RN, SRP14, INSR, PPIP5K2, CMTM4, PMFBP1, DDN, TMCC1, AKT3,
MORC4, DENND5B, PLAG1, SLC14A1, NEO1, FRK, MTF2, DNAAF11, RNF152, SNRPN, HLA-B, HSPB6, KCNJ3, TPH1, BNC2, SH3BGRL2, ARRDC2, ATP11A, FKBP15, SLC6A6, RTL6, ZNF81, SLC9A2, ZBBX, KLHL20,
FUNDC2, OSTM1, CACNG8, RANBP3L, PRKX, GREB1L, RABL2A, KCNK1, ZDHHC11, CISH, TRPS1, KPNA5, SAMD9, ROCK2, C1S, SPTA1, GPER1, SYNRG, PRKCD, H2BC4, NBPF26, RPRM, MGAT4B, PRR14L, SCN1B,
CCL5, ZNF708, POLR3F, DENND2C, CCDC88A, GPR180, MFSD8, EPN2, AKAP5, FOSB, M6PR, BCL11B, IL7, NUMA1, USP40, USP30, SBNO1, SYNPO2, LINGO2, SMCR8, WASHC2C, VAV3, SETBP1, ATP2C1, CHST3,
ARK2C, FZD4, CASP3, IFFO2, CYP4F12, H2BC21, IGIP, ZNF283, ARHGEF3, BRWD3, EIF4EBP2, TMPRSS11E, C3orf62, DNAL1, ZNF254, CDYL2, ADGRE2, USP35, PCSK6, IFI44, CACNB4, PSCA, GPR78, SNAI1, AGPAT3,
SLC2A9, CACNB2, EPHB2, CMTM6, GTF2B, ERMAP, ZNF432, GPR63, ATG16L1, FAM234B, CHRNA1, NKD1, ISCA1, MOB3C, ZNF493, RIN2, RABGAP1L, MINK1, APOL2, POPDC1, PGBD4, C19orf12, CCDC62, PPARGC1B, ADRB2,
RICTOR, RIDA, MMP3, IFI44L, ZNF367, MAB21L3, ENC1, DPYSL3, ST3GAL5, LTN1, MSRB3, FST, FHDC1, TVP23B, EFCAB7, ATP8B2, SELPLG, FUT8, NLRC5, CCN5, ZNF804A, PRPF38B, ZNF780B, ACAD10, KLHDC7A,
KY, GPR155, SERTAD3, MAP4K4, CFAP221, MYOM1, ADAMTS5, FREY1, HCAR3, APBB1IP, PDZD8, CEP43, EXOC8, WDR64, SULF1, CNTNAP1, ARMCX3, RNFT1, NSG1, HYCC2, TAOK2, DICER1, PHF20, FBXO10, COIL,
GLI3, LRFN5, ZNF607, CASP7, ARCN1, SENP2, SGIP1, AFF2, FAM171A1, MEX3A, NOG, GLB1, MINDY2, BACH2, LRATD1, LDHC, ANGPTL1, FOXP1, ZNF605, FBXW10B, RASA2, STOX2, UBXN2A, PIK3C2B, SAMD9L,
GCNA, NPIPB9, HIPK2, TPRG1L, DNAJC13, BCL2L2-PABPN1, SATB2, KIAA1549, NCOR2, DOLK, TRANK1, STX3, TNFAIP1, PIK3R3, FAM13C, MYT1, CDKN1B, CYP17A1, MEAK7, CD160, MECP2, SDC4, UNC13C, LY6D, GPR153,
NFAM1, TNKS, MRAP2, PIGU, PRRG4, DCN, PLPP3, RSU1, MYPN, PRDM1, HMGN3, FAM153A, FGFR1, HOMEZ, KATNAL2, DPY19L3, PTPN4, TLK1, DCUN1D4, PANK1, SLC47A1, JADE2, SPTBN5, TAS2R5, CUL7,
BAAT, PRDM11, TGFBI, NT5C1B-RDH14, SNAI3, SLC13A4, TGFBR2, ZBTB41, P2RY8, CALML6, TFAP2C, CREB3L1, BAALC, HIPK3, MPRIP, PTPN3, APBA1, SOD3, SORL1, ATP6V0E1, ZFTA, SYNE1, RASA3, CORIN, KCTD14,
SREK1IP1, AKR1D1, CFAP44, MRS2, TSC1, ZBTB1, GPATCH2L, RAB22A, CCDC38, ZNF440, FIGN, GLIPR1, SLC35D1, SH3PXD2B, KLHL3, ZNF234, GPHRA, ZNF75D, ZBTB4, ALDH5A1, ANTXR1, ACVR2B, MAFB, MPZ, NREP,
SMAD6, LYST, ZNF846, KRT4, SMURF1, THRB, NME5, ARHGEF6, DUSP4, GVQW3, SSH2, SSH1, SNORC, SORBS1, FBXW7, SLC39A6, SPOCK1, GLCCI1, DUSP22, DYNC2LI1, KLHL36, ONECUT2, PARD6G, PLA2G4C, SCGB1D1,
HIVEP1, PCMTD1, ARFGEF2, LRRC66, RCAN3, C1orf115, GTF3C4, PRDM2, EDEM3, ARHGEF10, ANKDD1A, NCOA3, SPATA7, SLC2A14, SLC35D3, PPM1L, RHOBTB3, AMY2B, MSL1, AFAP1, STARD5, RPRD1A, SNX29, TMEM127, SERPINA10,
BTG2, PLXNA2, HSPB3, ACSL5, CAPN2, ACTA2, EIF2AK2, BPTF, TBC1D9, TRIQK, SH3PXD2A, POGLUT1, FRMD4B, ACER2, BTRC, SEMA5A

Down-regulated or lower (1666):
NOA1, TMED3, H1-0, PRPF3, PRMT6, RFC3, MAIP1, POLR3B, RNF5, TRIM14, RRP9, DSE, BTBD3, OR2T8, PSTK, VHL, SLC25A35, UBE3A, EBNA1BP2, ARPC2, MPDU1, TTC4, C11orf24, ADSL, UBLCP1,
PHC2, RRAS2, DNAAF2, B4GALT1, DNASE2, PABPC4, PLEKHA1, TRAPPC4, TOR4A, CRLS1, MCM9, PDGFA, DNAJC14, PPM1G, AARSD1, FSBP, IKBKB, UBE2H, CKLF, E2F6, FAM169A, TRAM1, PES1, MANEAL, BCKDK,
CSKMT, POLR3K, CSDE1, HRNR, OR51B5, ZDHHC9, DRAM1, STRN4, ZNF496, SRP72, TAB2, SGMS2, RWDD4, ULK3, IGHMBP2, TMEM64, TSC2, BET1, RAP1GDS1, MDC1, CREB1, WRAP73, DHX33, LRIF1, ANKRD52,
CSPG4, KLHL12, AP2S1, METTL17, TYSND1, HNRNPU, ZNF706, DNAJC11, PEX2, AP4M1, OSGEPL1, SLC6A8, DCTN5, WDR46, SLC20A1, EMP1, APOM, KLF9, OGFOD3, COL4A1, RRP12, GNPAT, STYXL1, SEH1L, MNAT1,
MCAT, MSH3, PXDN, APOOL, UTP6, ITM2C, RCC2, TOMM6, ZFAND4, GPALPP1, CDCP1, STK32A, FAAP100, DNAJC21, ARMC10, SZRD1, INTS14, QSOX2, SMIM19, CIMIP6, C14orf93, LARP4B, TNKS2, GLRX3, ECPAS,
HAPLN1, PFKFB2, ZFR, GTF2A1, FANCD2, PDHA1, TOX4, SNX6, PARL, CENPA, SOWAHB, DCAKD, TIMM50, ADIPOR2, INHBC, AAMP, NAA15, PTPN2, PCID2, CKS1B, CERS2, TMEM94, SNX17, TADA2A, EPRS1,
H2AZ2, MAPK1IP1L, PTGES3, MRPL58, HMGN2, NUB1, UACA, RBM7, PABIR2, PGM2, PACRGL, IFIT5, FIG4, NAXE, PINK1, RPN1, KRT7, AP3S2, UBA2, TMEM185B, SPSB2, MAPKAPK3, PNPLA8, EEF1AKMT4, RNF11,
YAP1, BLMH, ZNF839, SASS6, PRPF40B, RPL12, UBE2D4, HSPA14, SET, SUB1, GART, SLC39A3, FEZ2, MRPS23, TEX2, HNRNPLL, NHLRC2, SYNGR2, ZNF18, ZNF584, MTA3, KAT7, PRELID3B, SLC1A4, SIAH1,
EIF2B4, ZBTB12, MMADHC, NAT14, PSMD14, SLC35A5, BYSL, PIGL, ASNS, TMEM68, GCLC, COA7, UTP14A, IKBIP, MIER1, HECTD1, TDRD3, COPS3, CCT6A, TFDP1, GSDME, ATP6V1B2, ATP1B3, HPS1, ZNF765,
SLC1A5, EHD2, TMEM62, TMEM9B, XPC, RANBP9, IPO13, HNRNPL, RAPH1, INTS7, PI4K2A, CTDSP2, FAM131A, RHOT1, KRT81, MACIR, RNF168, MAD2L2, CDKAL1, EIF2B5, RNF31, ISL2, POLR1G, EML4, KLHL7,
FGF11, HYOU1, UBQLN1, KLHL2, RHOA, ZNF34, MELK, PARK7, WDR72, UBE2V2, ANP32E, NAIF1, TOX, SLC30A4, SERBP1, CSNK1A1, SRPRA, TMEM208, ETFRF1, MAD2L1BP, SMIM7, GTF2A2, OR2W3, SHLD1, UBE2O,
TFCP2, SLC48A1, DDX11, NSMCE4A, TMEM154, CDCA7L, CRY1, KIDINS220, MRPS10, ARIH2, TERF1, METTL25B, UMAD1, TNFRSF1A, CLPX, VARS1, CENPV, RPE, PRNP, MTMR9, AKIRIN2, TUBE1, NUDT3, MTG1, SLC7A1,
AP3M2, RANBP1, TFEB, ANKMY1, NEK7, MBD4, FAM135A, PRKAG1, CMSS1, RNF7, LMBRD2, SEMA3B, GPS1, GTF2H2C_2, NASP, IDH3B, HGH1, ARMCX6, HEATR5A, SRSF3, TRAM2, TMEM183A, C9orf72, MMS19, GTPBP4,
MAU2, MAP2K5, ECT2, BIRC2, THAP9, NBEAL2, ARMC6, SSR2, MCL1, PRPF6, CRLF3, SLC39A14, DDAH2, AHCYL1, RNF227, AP4E1, NIT1, GNPNAT1, NOP2, SEC23A, PPIP5K1, UBE2E2, SEPHS1, YBX1, HMGN1,
CGREF1, KLHL5, URM1, MCTP1, DHRS7, AGK, DGAT1, LIN9, PATZ1, TMEM184C, CAAP1, USP36, ZNF410, ERMARD, CDC5L, BLTP3A, DCAF17, DSG2, CPNE8, TSG101, PYGB, MAGEA6, MTFMT, FAF1, ITPK1,
CDK5RAP3, SMIM15, RUMY3, CLPB, MTMR6, GNL3, C4orf46, ZMAT2, SLC25A13, PPOX, SSR3, CIRBP, PLA2G6, PLEKHM1, FRS2, PLCXD1, KPTN, ZNF134, KCMF1, ZNF74, KNOP1, HNRNPUL2, COQ8A, TLCD1, VRK2,
SRRD, GOSR1, SLC25A38, RNF223, VSIG2, SFXN4, UBAC2, MSANTD3, ZDHHC4, NCSTN, ADCY8, MSTO1, POLL, DMKN, ETV5, SERPINB8, NDE1, ESCO1, KRT16, ETFBKMT, MTRR, COQ5, TIGD7, RSRC1, MPHOSPH10,
CNGA4, SETD6, CMAS, DCTPP1, FASTKD4, COQ2, SRD5A3, DUS4L, AXL, CLPTM1L, PA2G4, SH3BP4, TXNRD3, ANKDD1B, ANP32B, KHDRBS3, PLAC1, SNRPA, ENOPH1, ALYREF, POC5, WDR7, GLO1, ADNP2, GTSE1,
VPS39, SRP68, ZFP36L1, EMD, IL4R, PTPRH, EIF1AX, RAN, EML2, LEPROTL1, RSAD1, NEURL2, WDR43, NSD2, PACC1, CNBP, INAVA, ABCB7, PORCN, ASF1A, GEN1, TMEM42, SIAH2, GRAMD1B, GARRE1,
CSE1L, GLYATL2, VIM, RUVBL2, SCARB1, ZBTB35, APOL6, YTHDF1, NUF2, ALG9, SYT12, GGCX, WASHC5, RIOX1, ITFG2, NARS2, MED17, HCFC1R1, SLC4A7, H3Y1, TMEM184B, NLRP4, IMPACT, PARP1, PYCR1,
XPO5, CLSTN1, NDC1, EXOSC8, ZC3HC1, SUCLG2, IPO4, AIG1, CTDSP1, NOSIP, RAB12, CCDC97, GANC, UBIAD1, SMARCE1, THSD4, LYSMD2, FAM220A, NAA35, EEF1AKMT2, SARM1, TBC1D7, TSC22D3, NSMCE1, HSPA9,
SFR1, SNW1, SIKE1, FAM167A, SLC25A26, COA1, LRATD2, MKS1, TBC1D19, RXRB, CPA4, GGCT, ZNF783, IL37, SGTB, ATP2A3, RNASEH2B, EXOSC6, PLGRKT, KPNB1, CASP9, TRMT11, SLC46A3, RCAN1, DERA,
POLGARF, RBM10, DENR, RUMY4, AKTIP, SLC35F6, TIMM10B, POLR2J, ZSCAN21, CDK7, SETD7, BUB3, CCDC169, KIF23, ARHGAP19, SV2A, CORO1C, ERI3, MTFR1, CMTR2, PSMD13, SAP18, APIP, R3HDM2, CCDC54,
DPYSL2, CXorf38, C1QTNF1, ZNF263, RAB27A, SMARCB1, RWDD2A, TWNK, B4GALT4, GPT2, MARCHF5, TGIF2-RAB5IF, FGFBP3, MANBAL, PSIP1, ATP5MG, GPC1, RABGGTB, PFAS, TFRC, MRPL54, TTC27, SP4, TBL2, TLR4,
NEIL2, MGLL, ZFP64, ATIC, RNF26, SORBS2, ZNF747, SLC27A2, SHKBP1, STXBP1, BCL7A, FBXO4, SARS2, TMEM123, PEX5, RAB21, PLK4, GSTO2, CLCC1, ZNF280D, C11orf71, SLC7A8, DNAJC17, DENND10, MON1A,
CENPK, DEPDC1, EIF6, NOP9, GTF2E1, NHLRC4, DHODH, AKAP7, RANBP3, CORO1A, PRRC2B, CYREN, MED26, CHMP1B, RPS6KB1, LPAR5, IRGQ, GDAP1L1, CWC27, TRA2B, EIF3M, CHMP4B, XK, PSMB8, VMA21,
EID2, CAND2, STK24, SLC38A12, PTBP1, EME1, PCIF1, GEMIN2, OARD1, IARS1, TIMCC, HSD17B8, VTA1, RNF41, RALGAPB, AIFM2, FIZ1, MIMS1, WNT3, RFXAP, PRR11, NIPSNAP2, ERP29, APEH, DNAJC15,
SLC35A4, PWP2, SUMO1, ELP5, PDIA3, RMP64, RAB6A, CLIC1, SSBP1, EIF4H, C12orf43, NUDT17, PSAT1, CEP57L1, NUDT15, C17orf75, H2BK1, TADA1, PYGO2, SLC9B2, ULBP1, SHISA5, ARPC4-TTLL3, CEP41, ZFP69,
FRMD3, PCCB, JTB, ILF3, C11orf65, CIDEB, NIBAN2, INO80, BAIAP2L1, MORN4, SLC12A2, TAF9, NKAP, SERPINH1, MICOS10-NBL1, DYNC1LI2, VLDLR, TOMM22, NEURL4, DHX30, NOTCH2NLB, VARS2, LDAH, IPO11, LEMD2,
PTPN22, PLIN4, PARP11, NADK, UCHL5, TSPYL1, FBXO39, EEF1E1, GGA3, CASC3, HEATR3, CHEK2, HMGB1, EMB, AARS1, NADK2, SYNJ2, SINHCAF, UBE2S, GRID1, TRIM25, PLOD2, SCAMP3, UQCC6, PSMD2,
ZNF365, PUS7, TDRKH, NOC2L, CLASP1, EXTL3, UIMC1, PARG, INCENP, HSPD1, KPNA1, EIF3D, SNX2, MAGOHB, MRPS18A, PHF11, TIMMDC1, ZNF586, EI24, PSMD3, MTDH, NOP16, CPSF2, HMGA1, TBC1D5,
CENPE, TMEM230, MCFD2, RNF121, PRDM5, INTS12, GPAT4, KRABD4, CSTF1, UNC45A, DTD2, TPMT, PPIL1, PIGO, RILPL2, TARS1, DHX8, QSOX1, HBE1, TRMT2B, STAU1, MTHFD2L, B4GALT2, UNC119B, DKC1,
LARP1B, BRD7, GSPT1, FOXRED2, KRT80, SCARB2, USP25, ANAPC11, GID4, XPOT, LAP3, GTF2H3, DVL2, CHMP1A, WDR5, ANXA7, RNASEH1, EBAG9, MSH5, TGOLN2, CTNNA3, THG1L, MTPN, ZNF672, ARRB2,
KRT20, CREG1, RRP15, HMGB2, DNTTIP2, SELENON, GPAM, ELP2, MOAP1, POLR1D, HSPA4, FLII, NUP160, LRRC41, COG5, EIF3I, ACVR1, H3-3B, DIAPH1, BIN2, MRPS27, NTAQ1, TTLL10, SLC35A2, B3GNT2,
ING4, KIF5C, PTPN18, CBX6, XNDC1N, HOXA10, WDR75, PTPRC, PCMT1, HSDL1, MCUR1, RPL22L1, RANGRF, NUP210, SEPSECS, TP53RK, DBF4B, THUMPD3, HNRNPAB, RFTN1, INTS9, RND3, RMND1, PXK, NCOA7,
DOK1, LOXL3, HAUS2, FAHD2B, PROSER1, RCL1, F2RL1, HNRNPD, MUTYH, LCA5, ZNHIT3, CNOT10, CNOT7, INPPL1, CENPH, SMKR1, RBMS2, SYT1, TINF2, PHF20L1, ECE1, CFAP97, STK11IP, SUCLA2, EIF4E1B,
PIGY, CHST15, SNRPA1, CLDN23, NDST2, HEATR6, SIRAL1, NLRP1, EIF4G2, HTATIP2, C2orf68, HSD17B12, GYG1, CERS6, ELOVL5, UNC13D, RGS2, HJURP, BBS4, SMIM12, TTLL12, SLC25A10, ULK4, DCUN1D5, PNMA2,
EIF2D, NEK3, NRBP1, SLC15A4, RAB32, METTL23, TNS4, ORAI3, SLC35H1, CDC25C, FAM76B, MRPS17, DCAF4, ALKBH8, KANSL3, BNIP2, LETM1, IRF5, BZW2, GLYCTK, PSMC2, KATNA1, DCTN3, ARHGAP11A, BUD23,
MAK16, CLMP, VAPA, GALK2, ZNF572, NSUN4, MPP7, CHCHD5, CHRNB1, KNSTRN, TGDS, GK, FERMT1, IKBKG, ANAPC1, YJU2, PSPH, MARS1, EIF3B, PDF, AAR2, RAD18, LRG1, NUDT11, ACP2,
INTS15, SF1, KCTD20, ANAPC16, PRCC, TLK2, SNCA, NUDT18, ASPHD2, RAB3GAP1, NCAPH, RCBTB1, DCAF11, TACC2, GARS1, SLC30A5, MDGA2, LAMB1, ACAD11, BASP1, ADISSP, KIF5B, TRIM41, TPD52, MOB3A,
CEP63, COL21A1, MIF4GD, NUP107, PITPNA, AFMID, MMP24OS, PFDN2, PHKA1, SLC25A19, OTUD7A, IPO9, RAMAC, MGME1, SLC16A1, CCDC28A, MRE11, NSMAF, LACTB2, SSRP1, BACC1, JMY, TBC1D2B, FUT3, CCNI,
DPH5, PIMREG, RPP25L, RPUSD2, MPP3, LAMA4, AP5S1, TTC19, HACD2, DDX50, TMEM87A, FANCA, PSMG2, CNOT1, NETO1, FAM168B, IQSEC2, PAQR7, METTL1, P4HB, ARHGEF11, TIPARP, CHRAC1, SLC9A1, BCL2L1,
TBC1D22B, GMPPA, MESD, RUVBL1, CTDNEP1, VPS26C, XBP1, PGAP2, PTGES3L-AARSD1, ARHGEF35, CTCF, LYRM1, RHBDF2, TRAPPC11, CZIB, OBSL1, TMEM33, ARMCX5, NOMO2, IGFBP4, PLAAT3, RPS10-NUDT3, CYBC1, CUTC, SNX24,
TTL, DEDD, DHDDS, RPS3A, CSNK1G3, MTA2, CDK8, RSPH3, ANKEF1, LUC7L2, NME4, CCNB2, PMF1-BGLAP, MAGI1, TMEM243, FSTL3, LITAF, RNGTT, LIAS, RAD51, FSD1, FNDC3A, RHOBTB1, DTD1, NUP62,
PAPOLA, UBQLN2, STX2, XRCC1, NAA80, PIGC, TIGD6, UTP18, CCNC, SUMF2, ATF6, CRYBG1, KRTAP11-1, RSL1D1, ZCWPW2, NUP205, PRKG2, GOLPH3L, C12orf60, SEC14L2, INO80B, HAUS4, PYURF, DPH2, MCM3AP,
SRP54, TAMM41, RPF1, GNS, CCDC163, CAMKK2, SLC9A8, EIF2B3, PIGN, P3H1, SPAG4, DNAAF5, PRMT7, POLD2, DDX59, COMMD3-BMI1, AP4S1, DIMT1, TENT2, C9orf78, CNIH4, OIP5, TNNT1, PNPO, SOBP,
DDX47, TANK, H2AC21, TAFAZZIN, PSTPIP2, CATSPER1, AFG3L2, PPP2R5D, MRPL37, RABGGTA, TAB1, DDX39B, EIF5, EZR, FANCE, PDPK1, TMED2, YEATS4, MEST, MRPL42, TIMM13, RAB39B, ODAD2, LRRC28, MPHOSPH9,
ENTREP3, DEPDC4, RMDN3, PRMT1, CENPP, CCDC61, FAM177A1, BCAS3, THOC6, HUS1, MDM2, ZDHHC24, LHFPL6, SEPTIN10, EIF5AL1, FOXRED1, SNX12, CHMP4C, TIMM22, HIF1A, ALG3, ATP6V1E2, ODF2, CDK2, SLC25A21,
REEP4, CPNE1, NUDCD1, UBE2R2, RAB1B, CS, COPE, GOLM2, ENAH, PVR, SUN2, POPDC3, TTC5, BMP5, OXCT1, DRD3, ARF5, H6PD, TTF2, CHMP2B, RBM8A, WDR4, TTC1, GTF3A, RUBCN,
POFUT1, TOMM70, CDPF1, GTPBP8, CARD16, ACBD6, POLR2J3, QDPR, PPP3R1, YAF2, ARL14EP, FUT9, DDX41, TRIAP1, PLRG1, SGMS1, SLC4A1AP, ZNG1C, ZSCAN32, TAF11, LRRC8B, TTC31, REEP2, KLC4, OGFRL1,
SPDL1, MUL1, GNAI3, UFM1, RCC1L, METTL5, PCBD2, KDELR2, CHTOP, GANAB, TMEM140, GUSB, IL33R, SPOP, ACTR3, TTC8, UGDH, PSMD1, SLC25A15, CDC16, SLX4, SVIP, PTCD2, ATL3, RAET1E,
ISY1-RAB43, HERPUD1, SNUPN, HSPA5, AP1B1, SRSF4, DENND6A, POC1B, MCRS1, MOCS2, MAGEA12, DLST, DHX32, C1QBP, MCMBP, SCAF4, WDR83OS, SERINC5, IP6K1, DLAT, MCTS1, NPR2, SERPINB1, PIGS, TRIM5,
NIF3L1, DHRS11, TOMM20, MAGEA3, PDPN, HDGF, HNRNPC, AJUBA, SUPT3H, ETF1, CYP20A1, NAGA, VPS26A, POLE3, DMAC2L, DCAF13, NCBP2, KSR1, RRP1B, CD55, NSUN2, ORC3, FAM234A, AMZ2, RMND5A,
TMEM167B, NOB1, RINL, WNK4, UBXN8, TPBG, THEM4, RTRAF, KCNRG, RBBP5, ORMDL2, EDC3, IREB2, IRF2BP2, CCDC91, PROSER2, APEX1, SETSIP, PRKAG2, GLRB, N4BP2, LSM4, ATP6V0A2, PLK3, COG1,
AGPAT5, SOS2, HDHD5, RNF138, PPP1R12A, EPOP, NEK8, CLDN7, PARN, CCDC59, LIMD1, PERP, RNF216, FES, NALCN, RPIA, LYPLAL1, SAE1, FBXO45, POLDIP3, C2orf76, ACTR1B, EDRF1, ADAM12, POMT2,
IL1RAPL2, MED20, SHLD2, TTC7B, SPANXN5, DNAJC3, MAN2A2, CCDC167, SLC2A3, MTHFD2, EAPP, DNAJC5, FYTTD1, KCTD6, TMEM187, TMEM18, CTC1, LRRC51, DCTD, COL1A1, WDR41, SLTM, RMI1, HPSE, LRRC59,
KRR1, OCIAD1, TAF1D, DIPK2A, RBP4, PHGDH, CBX1, SPATA31A3, BIRC5, EXOC3, PMS1, LAS1L, TMEM218, ZNF629, PRC1, AVL9, SERPINE1, WDR77, IL18, UXT, BAHD1, GINS4, RNASE1, PPP1R9A, CANX,
CAMLG, IMPDH2, MISO1, TIMELESS, RBBP7, RB1CC1, NCAPG, ARFIP1, KMT5A, SLC35G2, KLF16, MDK, TMEM242, PRSS3, DRG2, ASCC1, PRMT3, DGUOK, SNX5, CCL20, RBM34, MSTN, H1-10, CCNF, PKN3,
XRCC4, TRIM27, PCBD1, LAMTOR3, SLC30A6, PLEKHA5, HSF2BP, ITGB3, RNPEP, CREB3L2, TBL3, PLSCR1, TXNDC15, AIF1L, COPG2, EPAS1, NALF1, FRA10AC1, RUMY2, SLC5A6, TBCCD1, GFUS, SPC24, EMC1, DNAJC16,
SEC61A1, RNPEPL1, DPM1, LMO4, NPM3, AAAS, DPH6, ARFGAP3, WDR74, TATDN2, GALC, FNBP1, ARF1, USP1, DARS1, DPAGT1, PRPF19, CPNE2, TACC1, DDIT4, MORC2, MAGEA2, CRADD, NUP88, SCRN1,
TATDN1, KANSL2, NELFB, SRR, ITGA6, ETV4, BEX2, PPM1F, RTN4, ATRIP, FOXP4, DHX40, C1orf174, TPM3, SYNCRIP, PCK2, MBLAC2, FBXL12, PPA1, IMMT, PUS10, RNPS1, INPP1, AZGP1, EPS8,
TMEM43, IL6ST, NUDT19, AKT2, CYP2R1, USP19, WIPI1, TAS2R31, ZNF32, TIMM10, CTBS, ITGB5, FGF21, RBSN, GTF3C6, NUP133, CRIM1, IDH3A, SLIT2, ATAD1, KIF18A, KXD1, EXOSC2, SCNN1G, ARHGDIA,
OLA1, LSM14A, RHBDD1, YTHDF2, IFRD2, PKP3, PIGK, SLC25A40, EXOSC7, ZDHHC2, ENTPD5, PMEL, GMDS, NDUFV3, BCAP29, TRIM28, UQCC2, PRSS16, SLC25A3, SRSF10, ALG6, FBXO7, LDLRAD3, MBIP, ARHGEF5,
C15orf61, PLPP5, FUS, R3HDM1, WNT10B, ZNF282, MAN2A1, HDDC2, COLGALT1, PRR3, SLC35F2, KIFBP, TRAP1, MRPL40, PSME3, TMEM69, AZIN2, SLC10A3, POLR2D, CENPB, BSG, ST18, OSTF1, WARS2, CLDND1,
MAD2L1, ANKRA2, MRPL1, COX5A, TMEM41B, SLC7A5, IAH1, SLC8B1, RAB23, SYMPK, TMEM231, PPM1J, AKIP1, TBL1X, CD58, KICS2, C6orf89, MAPK6, PLEKHB2, UTP15, ARAF, SLC12A6, TMEM134, FHL2, IL20RB,
HHIP, NPM1, OMA1, CEP76, WASF2, LAMTOR1, STIM1, SLC35A1, MTMR2, LRRC1, ZNF664, C5orf22, NDC80, ARPIN-AP3S2, CYB561D1, SLC43A1, ZBTB38, SMC3, ZNF740, C2CD5, TRIM58, RHEB, MOGS, NFE2L1, SURF4,
TRIB3, C5AR2, GLDC, TMEM214, OLAH, HAUS7, UBE2G1, ACTL6A, CWC25, SAMD13, CEP57, ATF4, SLC44A2, LRRC47, GTPBP1, ZMPSTE24

Gene list: GSE128099,GSE128159 3 V 2 GEMCITABINE HUMAN
Study: GSE128099, GSE128159
